Organism: Homo sapiens
Source: Enrichr library LINCS L1000 Chem Pert
Set type: genes differentially expressed after treatment with a drug or compound
Resource: https://clue.io/

Up-regulated or higher (72):
- CRKL (CRK like proto-oncogene, adaptor protein)
- FPGS (folylpolyglutamate synthase)
- APOBEC3G (apolipoprotein B mRNA editing enzyme catalytic subunit 3G)
- TGM3 (transglutaminase 3)
- IL17RC (interleukin 17 receptor C)
- BID (BH3 interacting domain death agonist)
- C5 (complement C5)
- AKAP8L (A-kinase anchoring protein 8 like)
- ABCA1 (ATP binding cassette subfamily A member 1)
- TWF2 (twinfilin actin binding protein 2)
- CDHR1 (cadherin related family member 1)
- TMEM258 (transmembrane protein 258)
- NR3C1 (nuclear receptor subfamily 3 group C member 1)
- ARL6IP1 (ARL6 interacting reticulophagy regulator 1)
- HLTF (helicase like transcription factor)
- HNF4A (hepatocyte nuclear factor 4 alpha)
- PHGDH (phosphoglycerate dehydrogenase)
- GAPDH (glyceraldehyde-3-phosphate dehydrogenase)
- NREP (neuronal regeneration related protein)
- LAP3 (leucine aminopeptidase 3)
- EZH1 (enhancer of zeste 1 polycomb repressive complex 2 subunit)
- SQOR (sulfide quinone oxidoreductase)
- ALDOB (aldolase, fructose-bisphosphate B)
- HEBP1 (heme binding protein 1)
- ABI2 (abl interactor 2)
- AMZ2 (archaelysin family metallopeptidase 2)
- NUDT7 (nudix hydrolase 7)
- UTP14A (UTP14A small subunit processome component)
- ATP2B3 (ATPase plasma membrane Ca2+ transporting 3)
- FZD1 (frizzled class receptor 1)
- RITA1 (RBPJ interacting and tubulin associated 1)
- C11ORF48
- EDEM3 (ER degradation enhancing alpha-mannosidase like protein 3)
- SMC1A (structural maintenance of chromosomes 1A)
- ARHGAP25 (Rho GTPase activating protein 25)
- DMAC2L (distal membrane arm assembly component 2 like)
- BSPRY (B-box and SPRY domain containing)
- HOMER2 (homer scaffold protein 2)
- AMT (aminomethyltransferase)
- DICER1 (dicer 1, ribonuclease III)
- CD81 (CD81 molecule)
- PMM2 (phosphomannomutase 2)
- LYRM1 (LYR motif containing 1)
- ERLIN1 (ER lipid raft associated 1)
- ANKRD12 (ankyrin repeat domain 12)
- PTMA (prothymosin alpha)
- CD6 (CD6 molecule)
- AQP1 (aquaporin 1 (Colton blood group))
- SYNGR3 (synaptogyrin 3)
- GYS1 (glycogen synthase 1)
- FOXC2 (forkhead box C2)
- AICDA (activation induced cytidine deaminase)
- IGHM (immunoglobulin heavy constant mu)
- HNF4G (hepatocyte nuclear factor 4 gamma)
- CLN3 (CLN3 lysosomal/endosomal transmembrane protein, battenin)
- CD44 (CD44 molecule (IN blood group))
- AGL (amylo-alpha-1,6-glucosidase and 4-alpha-glucanotransferase)
- HSPH1 (heat shock protein family H (Hsp110) member 1)
- PKP3 (plakophilin 3)
- ZNF586 (zinc finger protein 586)
- KLHL21 (kelch like family member 21)
- HSP90B1 (heat shock protein 90 beta family member 1)
- SOX11 (SRY-box transcription factor 11)
- RNF34 (ring finger protein 34)
- CMAS (cytidine monophosphate N-acetylneuraminic acid synthetase)
- INSL4 (insulin like 4)
- INVS (inversin)
- CCL25 (C-C motif chemokine ligand 25)
- LOXL1 (lysyl oxidase like 1)
- CCND3 (cyclin D3)
- PTK2B (protein tyrosine kinase 2 beta)
- EP300 (EP300 lysine acetyltransferase)

Down-regulated or lower (82):
AAK1 ACOT7 AKR7A3 ALDH9A1 ALDOA ALMS1 APOE ARFGAP1 ARHGAP26 ARHGAP33 ARHGDIA ATF4 ATF7IP BEX4 BMAL1 BTF3P11 BZW1 CALHM2 CALM1 CARTPT CASP2 CCDC33 CCDC40 CCHCR1 CCL5
CD3E CDH2 CLEC1B CLPP CNOT4 COL4A3 COPZ1 CSTF1 DDAH1 DLEC1 DNASE2 DNTTIP2 DPT DPYSL4 DTNA DTX2 EIF4B ETV5 EYA2 FAM50A FUBP1 FYN GFRA3 GRK6 H2BC8
HBB ID4 KCTD14 LBP LDAH LEPR NEU2 PIN1P1 PPFIBP2 PPIA PPIG PTPRC RABEPK RRN3 SEC22B SKIC2 SLCO5A1 SLF2 SRCAP USP22 ZNF783 ZNF787 ZNF79 ZNHIT2 ZNHIT3
ZNHIT6 ZPBP ZRSR2 ZSCAN12 ZSCAN16 ZYX ZZEF1

Gene set: CPC010 HCC515 6H-BRD-K06765193-10.0
